Set: LJP006 HME1 3H-AZD-8055-3.33
Species: Homo sapiens
Database: Enrichr library LINCS L1000 Chem Pert
Set type: genes differentially expressed after treatment with a drug or compound
Resource: https://clue.io/

Up-regulated or higher (59):
- AIDA (axin interactor, dorsalization associated)
- TSC22D3 (TSC22 domain family member 3)
- FEZ2 (fasciculation and elongation protein zeta 2)
- VTCN1 (V-set domain containing T cell activation inhibitor 1)
- EGR1 (early growth response 1)
- LIF (LIF interleukin 6 family cytokine)
- CUL4B (cullin 4B)
- CX3CR1 (C-X3-C motif chemokine receptor 1)
- SH3BGRL (SH3 domain binding glutamate rich protein like)
- SOD2 (superoxide dismutase 2)
- CHIC2 (cysteine rich hydrophobic domain 2)
- HMGA1 (high mobility group AT-hook 1)
- EFNB2 (ephrin B2)
- TFPI (tissue factor pathway inhibitor)
- LIMCH1 (LIM and calponin homology domains 1)
- SAT1 (spermidine/spermine N1-acetyltransferase 1)
- SLC16A6 (solute carrier family 16 member 6)
- TXNIP (thioredoxin interacting protein)
- MLPH (melanophilin)
- NUPR1 (nuclear protein 1, transcriptional regulator)
- ARHGEF2 (Rho/Rac guanine nucleotide exchange factor 2)
- TSC22D1 (TSC22 domain family member 1)
- IRS2 (insulin receptor substrate 2)
- EFEMP1 (EGF-like fibulin extracellular matrix protein 1)
- KLF6 (KLF transcription factor 6)
- ARID5B (AT-rich interaction domain 5B)
- KLF2 (KLF transcription factor 2)
- EGFR (epidermal growth factor receptor)
- ATF3 (activating transcription factor 3)
- SLC38A2 (solute carrier family 38 member 2)
- CCNG2 (cyclin G2)
- BCL6 (BCL6 transcription repressor)
- LRIG1 (leucine rich repeats and immunoglobulin like domains 1)
- FAM13A (family with sequence similarity 13 member A)
- CBLB (Cbl proto-oncogene B)
- UBR7 (ubiquitin protein ligase E3 component n-recognin 7)
- SORBS2 (sorbin and SH3 domain containing 2)
- CREB1 (cAMP responsive element binding protein 1)
- DNAJB2 (DnaJ heat shock protein family (Hsp40) member B2)
- GBP2 (guanylate binding protein 2)
- BTG1 (BTG anti-proliferation factor 1)
- F2RL1 (F2R like trypsin receptor 1)
- CBR3 (carbonyl reductase 3)
- FOSB (FosB proto-oncogene, AP-1 transcription factor subunit)
- ICAM1 (intercellular adhesion molecule 1)
- KLRK1 (killer cell lectin like receptor K1)
- CXCL8 (C-X-C motif chemokine ligand 8)
- CCNB1IP1 (cyclin B1 interacting protein 1)
- HBP1 (HMG-box transcription factor 1)
- GSN (gelsolin)
- IL7R (interleukin 7 receptor)
- GDF15 (growth differentiation factor 15)
- KRT17 (keratin 17)
- CFD (complement factor D)
- TMT1A (thiol methyltransferase 1A)
- KRT7 (keratin 7)
- MINDY1 (MINDY lysine 48 deubiquitinase 1)
- KLHL21 (kelch like family member 21)
- SOX9 (SRY-box transcription factor 9)

Down-regulated or lower (56):
ALDH1A1, ATP6V0E1, CCND1, CCND2, CDC25A, CDH2, CDK5R1, CEP15, CES1, CHD7, CHGB, COX17, CSTA, DACH1, DDIT4, EEF1A2, ENPP2, FSCN1, GNAS, GSTA1, HSPA14, ID1, IL1R2, JMJD6, KCTD12,
KIF20A, LAMP3, LAPTM4B, LMO2, LOC283683, LSM1, MAT2A, MRPL17, MSLN, NELL2, NXT1, OAT, PCP4, PDGFA, PFKFB3, PLIN2, RAB5IF, RPL27A, RPL38, RPS11, RRS1, SIRT3, SLC39A4, SNAP25, SRPRB,
SS18L2, SYNCRIP, TCFL5, TSPYL1, WT1, YTHDF1
